# Striatum RNA M4 Module (Yellow) PMID26900923

Organism: Homo sapiens
Source: Enrichr library HDSigDB Human 2021
Set type: gene signatures collected for Huntington's disease research
Resource: https://www.hdinhd.org/

Genes (813):
A2M, AARS1, ABCA5, ABHD12B, ABHD3, ABLIM1, ABTB2, ACAN, ACER3, ACP5, ACSS2, ADAM11, ADAMTS14, ADAMTS15, ADAMTS17, ADAMTS19, ADAMTS2, ADARB1, ADARB2, ADCY1, ADCY6, ADCY8, ADGRA1, ADGRG5, ADK,
ADM, ADPGK, ADRA1B, ADRA1D, AFG3L2, AGL, AGPAT3, AGPAT5, AHCYL2, AIFM3, AKAIN1, AKAP12, AKR1B10, AKR1B15, ALDH1A1, ALDH3A1, ALPK2, ALS2CL, AMOTL1, AMPH, ANGPT1, ANGPT2, ANK1, ANKRD24, ANKRD29,
ANKRD34B, ANKRD34C, ANKUB1, ANO5, APBA1, APBA2, APBB2, APLP2, APOL6, AQP4, ARHGAP12, ARHGAP22, ARHGAP24, ARHGAP35, ARHGAP42, ARHGAP44, ARHGEF11, ARL4C, ARSA, ARSJ, ASAH2, ASAP2, ASPNAT, ASTN2, ATP10A,
ATP13A4, ATP1A2, ATP1A3, ATP1B1, ATP1B2, ATP2A1, ATP2A3, ATP6AP2, ATPAF1, ATRNL1, ATXN7L3, B3GALT2, B4GALT5, BAMBI, BBOX1, BCAT1, BCL2L15, BCL2L2, BEND6, BEST3, BMPER, BOK, BRI3BP, BRSK2, BTBD3,
BTN2A1, BTN2A2, BTN2A3P, C2CD2, CA4, CA8, CABLES2, CABYR, CACHD1, CACNA1G, CACNA2D4, CACNG5, CADPS, CALR3, CAMK2D, CAMK2G, CAMK2N2, CAMTA1, CAPN1, CAPN3, CAPN5, CARS1, CASZ1, CCDC136, CCDC141,
CCDC184, CCDC85A, CCKAR, CCNE1, CCNG1, CD300LD, CD300LF, CD38, CDAN1, CDC25A, CDH20, CDH6, CDK14, CDK16, CDK18, CDR2L, CDS1, CEMIP, CEP43, CERK, CHGA, CHM, CHML, CHPT1, CHRM2,
CHRNA4, CHRNA6, CHRNB2, CHST8, CIB2, CILK1, CITED1, CKAP4, CLDN19, CLEC16A, CLMN, CLSTN2, CNKSR3, COL18A1, COLQ, CORO6, CPLX1, CPNE4, CPNE7, CPNE9, CRACD, CREG1, CRIM1, CRYBG1, CTHRC1,
CTIF, CTNNBIP1, CTXND1, CUEDC1, CUTALP, CUX2, CWH43, CYP4F3, DAAM1, DAB2, DAPK2, DBNDD1, DCAF8, DDO, DEPDC5, DGKQ, DHRS11, DIRAS1, DISP2, DLC1, DLGAP1, DMP1, DNAJC21, DNER, DNM1,
DNM2, DNM3, DPP4, DSCAM, DYNC1I1, ECHDC1, EDARADD, EDIL3, EFR3A, EGLN3, EIF2AK3, EIF5A2, ELAVL2, ELAVL4, EMB, EML3, ENDOU, EPB41L3, EPHB2, EPN3, EPS8, EPS8L2, EPSTI1, ERICH5, ERO1B,
ESRRB, ESRRG, ESYT1, EXOC3L4, EXTL3, F2R, FADS6, FAM114A1, FAM13A, FAM149A, FAM163A, FAM186B, FAM20B, FAM237B, FBXO40, FBXO9, FES, FGD5, FGF1, FGF10, FGF12, FGF18, FGF5, FGF9, FHDC1,
FHOD3, FIGN, FITM2, FLII, FLT3, FMN1, FNDC4, FNDC5, FOXB1, FREM3, FRMD4A, FRMPD1, FRYL, FSTL1, FZD10, FZD10-AS1, FZD5, FZD6, FZD8, GABBR2, GAD1, GALNT1, GALNT9, GAS6, GATAD2A,
GBE1, GBX2, GCKR, GCNT4, GDF11, GJC1, GLA, GLIPR1, GLRA1, GLRB, GLS2, GNAS, GNB3, GNG2, GOLIM4, GPLD1, GPR153, GPR179, GPR68, GREB1, GRIA4, GRID2IP, GRIK1, GRK3, GRSF1,
GSDMA, GSS, GTF2A1L, GTF2IRD2, GTF2IRD2B, GYS1, HADHB, HAPLN4, HCN4, HDAC9, HEG1, HHATL, HIVEP1, HOMER2, HPS3, HS3ST1, HSBP1L1, HSD11B1, HSD17B12, HSPA12A, HTR7, IARS2, IGF1, IGFBP2, IGLON5,
IL22, IL4R, IL6ST, ILDR2, INA, INHBB, INPP4B, INPP5B, IQSEC1, IRAG1, IRS1, IRX1, IRX2, ITFG2, ITGA3, ITGA7, ITPKB, IYD, JAM2, JDP2, KANK4, KATNAL1, KCNA2, KCNAB2, KCNAB3,
KCNC1, KCNC2, KCNC3, KCND3, KCNE4, KCNG4, KCNH2, KCNIP1, KCNIP4, KCNJ10, KCNJ12, KCNJ18, KCNJ3, KCNJ6, KCNJ9, KCNK10, KCNK12, KCNK3, KCNK4, KCNMB2, KCNS3, KCTD15, KCTD9, KIAA0513, KIF1A,
KIF4A, KIF4B, KITLG, KLC2, KLHDC8A, KLHL32, KLHL38, KMO, KNDC1, KRAS, L1TD1, LANCL3, LAPTM4B, LATS2, LBH, LDHD, LEF1, LGI2, LGI3, LGR5, LGR6, LHFPL6, LHX1, LHX9, LIMK1,
LINGO4, LIPA, LMOD2, LNX1, LOXHD1, LPGAT1, LPIN1, LRCH1, LRIG1, LRRC38, LSM11, LUZP1, LUZP2, LYPLA1, MAEL, MANBA, MAP3K9, MAP4K2, MAST1, MB, MB21D2, MCF2, MCTP2, ME1, MEDAG,
MEGF11, MEGF9, MET, METRNL, MFN1, MFSD12, MGAT3, MINDY2, MIR1249, MIR31, MKX, MMP15, MOGAT1, MREG, MSI2, MTA3, MTFP1, MTFR1, MTMR11, MTURN, MTUS1, MXRA7, MYL2, MYLK, MYOM1,
MYOT, NACC2, NANS, NAPEPLD, NARS1, NECAB3, NECTIN3, NECTIN4, NEFH, NEFL, NEFM, NELL1, NEUROD1, NEUROG2, NFIL3, NGF, NHLH2, NHSL1, NIPAL2, NKX3-1, NMNAT2, NMUR1, NOTUM, NQO2, NR0B2,
NR2F1, NR2F2, NRBP1, NRBP2, NRG3, NRIP3, NRN1, NSF, NT5DC3, NTNG1, NUDT4, NUDT5, NXPE3, NXPH1, OGDHL, OGFRL1, OLFM3, OPCML, OPN3, OPTN, OR52N4, OSBPL1A, OSBPL5, OSBPL6, OTOP1,
OTX2, OXR1, OXSR1, P2RX3, P2RX5, PACSIN2, PAK1, PALM2AKAP2, PANK1, PAPPA, PAQR7, PAQR8, PARP16, PARVA, PARVB, PATJ, PCDH9, PCDHGC4, PDLIM3, PDLIM5, PEG13, PFKM, PGAP4, PHACTR2, PHOSPHO1,
PIGQ, PIK3C2G, PIP5K1B, PIP5KL1, PITPNA, PITPNC1, PKIB, PLBD2, PLCB4, PLCH1, PLEKHA7, PLEKHD1, PLEKHG1, PLN, PLXNA1, PMAIP1, PMFBP1, PMVK, PNKD, PNOC, PPARD, PPARGC1A, PPFIA3, PPFIBP1, PPM1E,
PPM1H, PPM1J, PPM1L, PPP1R3A, PPP5C, PREP, PRKCD, PRKG2, PROX1, PRR13, PRR30, PSTPIP1, PTPN3, PTPN4, PTPRM, PVALB, PYGM, QPRT, RAB11FIP5, RAB37, RAB38, RAB3C, RABGEF1, RALB, RAMP3,
RAP1GDS1, RAPH1, RASA4, RASA4B, RASD1, RASGRF1, RASL11A, RASSF4, RASSF5, RASSF6, RBMS2, RBMS3, RD3L, RELL1, RELT, RET, RETREG1, RFLNB, RGS16, RGS3, RGS6, RGS9BP, RIMKLA, RIMS2, RIMS3,
RNASE1, RNF115, RNF144B, RNF152, RNF182, RORA, RORB, RPS6KA1, RSRC1, SACM1L, SALL2, SASH1, SASS6, SCAMP5, SCN1A, SCRT1, SCUBE2, SDC1, SEC14L4, SECISBP2L, SEL1L3, SEMA4G, SEMA5A, SEPTIN6, SERPINF1,
SESN2, SETD7, SEZ6L, SGMS2, SGPP2, SH2D4B, SH3BGR, SH3D19, SH3GL2, SHANK1, SHD, SHISA6, SHISAL1, SHOX2, SIPA1L2, SIX4, SLC12A8, SLC14A1, SLC17A6, SLC22A4, SLC24A3, SLC25A18, SLC26A11, SLC38A1, SLC39A12,
SLC41A3, SLC43A2, SLC45A4, SLC4A10, SLC4A8, SLC60A1, SLC6A11, SLC6A17, SLC6A7, SLC6A9, SLC7A10, SLC8A1, SLCO2A1, SLCO3A1, SLCO4A1, SLITRK1, SLITRK6, SMAD9, SMPX, SMTN, SMYD1, SNAP91, SNCB, SNX8, SNX9,
SOX13, SOX3, SOX5, SP8, SPECC1, SPOCK1, SPOCK2, SPON1, SPP1, SPSB4, SPTLC2, SPTSSB, SRPX2, SRRM4, ST14, ST3GAL1, ST3GAL4, ST6GAL1, ST8SIA1, ST8SIA4, ST8SIA5, STEAP2, STK24, STK39, STRBP,
STXBP1, STYXL2, SUSD5, SV2A, SYCP3, SYDE1, SYNGR1, SYNJ2, SYNPO2, SYT13, SYT7, SYT9, TAFA3, TAFA4, TANC1, TCF25, TCF7L2, TDRD5, TGOLN2, TLCD4, TM6SF1, TMEM108, TMEM127, TMEM132C, TMEM151B,
TMEM163, TMEM184C, TMEM229A, TMEM229B, TMEM25, TMEM65, TMF1, TNFRSF12A, TNFSF13B, TNNT1, TOLLIP, TOM1L2, TPCN2, TRH, TRIM40, TRIM67, TRIP10, TRPC3, TRPM3, TRPM6, TRPM8, TSHZ2, TSLIG3A, TSPAN11, TSPAN14,
TSPAN17, TSPAN33, TSPAN9, TSTD3P, TTBK2, TTC39A, TTC39B, TTC7B, TTF2, TTLL5, TTLL7, TUBA1A, TUBA1B, TUBB2A, TUBB3, TUBB4B, TUBB6, TUNAR, UBASH3B, UBE2J1, UBXN2A, UNC5C, UNC80, USP6NL, USP8,
VAMP1, VANGL1, VAPB, VASH2, VAV3, VGLL3, VIPR2, VSNL1, VWA8, VWC2, VWC2L, WHRN, WNK2, WNT3, WNT5A, WNT9B, WWOX, XYLT2, YWHAH, ZAP70, ZBTB4, ZBTB7B, ZDHHC22, ZDHHC9, ZFHX3,
ZFHX4, ZFPM2, ZFYVE9, ZIC1, ZIC2, ZIC3, ZIC4, ZMAT4, ZNF385C, ZNF423, ZNF750, ZNF804A, ZSCAN29

Study: PMID:26900923
